Signature: EGF
Species: Rattus norvegicus
Database: PTMsigDB
Category: sites that change under a treatment, curated by PhosphoSitePlus

Proteins with sites that go up (8):
- Flot2 (flotillin 2): Y163 up; PMID 17213334, 19318123
- O35254: S277 up
- Mapk1 (mitogen activated protein kinase 1): T183 up; Y185 up; PMID 17223854, 10567369, 16251347, 16699171, 17314031, 15546918 and 10 more
- Map2k1 (mitogen activated protein kinase kinase 1): S222 up; S218 up; PMID 17314031, 12876277
- Egfr (epidermal growth factor receptor): Y1017 up; Y1091 up; Y1196 up; Y870 up; PMID 15389569, 12970364, 16251347, 11907028, 10874030, 12966092
- Akt1 (AKT serine/threonine kinase 1): S473 up; T308 up; PMID 16699171, 11278269, 12970364, 16785992, 16177823, 19081071 and 1 more
- Mapk3 (mitogen activated protein kinase 3): T203 up; Y205 up; PMID 17223854, 16251347, 16699171, 17314031, 15546918, 17240116 and 8 more
- Creb1 (cAMP responsive element binding protein 1): S133 up; PMID 11278709, 8688081, 9687510, 18378685, 12162494
